# diflunisal

Organism: Homo sapiens
Source: DSigDB
Evidence: expression signature from Connectivity Map microarrays

Up in PC3 cells (2):
LOC100505915, ZC3H7B
